Gene set: Cellular Hypoxic Injury Prematurity GSE112137 1
Species: Homo sapiens
Database: Enrichr library RNAseq Automatic GEO Signatures Human
Study: GSE112137
Set type: genes differentially expressed between conditions of a GEO RNA-seq study

Up-regulated or higher (250):
AAK1, AARS1, AC090094.1, ACTN2, ADCY8, ADPRS, AGAP1, AGTPBP1, AHNAK2, AIM2, AK4, AKAP11, ANKRD12, ARHGAP23, ARHGAP32, ARMCX3, ASXL3, ATF2, ATG9A, ATRN, BCAT1, BCOR, BEND4, BEND5, BNIP3,
BNIP3L, BTG1, CABIN1, CADPS, CCDC93, CCNY, CEP250, CFAP36, CHD9, CHSY1, CIART, CISD2, CNNM2, CPEB3, CREB3L2, CRY2, CXCR4, DAAM1, DDIT4, DHRS13, DIPK2A, DMGDH, DNAJB9, DNAJC6, DTNA,
EDEM1, EFNA3, EGLN1, EGLN3, EMC9, ENO1, EPS15, ERCC6, ERO1A, ERO1B, FAM219A, FAM234B, FBXO16, FBXO25, FBXO42, FEM1C, FGF11, FNIP2, FNTB, FOS, GALNT18, GARS1, GOLGA8B, GOT1, GPHN,
GPI, GPT2, GSTM3, GYS1, HDAC3, HDHD5, HEATR5B, HELZ, HERPUD1, HIVEP1, HIVEP2, HK1, HK2, HNRNPUL2, HOMER1, HSPA13, HYOU1, IMPDH1, IPMK, IRF2BP2, ISCA1, JAKMIP1, JMY, KCNAB1, KCTD16,
KDM2A, KDM3A, KDM3B, KDM4A, KDM4B, KDM4C, KDM5B, KDM6B, KDM7A, KIAA0753, KLHL3, KMT2A, KMT2C, KMT2E, LNPK, LPIN2, LRATD1, MAP3K9, MAP4, MAPK7, MBNL2, MDGA2, MIMS1, MPI, MPP2,
MTCH2, MTHFD1L, MXI1, MYCBP2, MYO9A, N4BP1, NBAS, NFIL3, NFXL1, NGLY1, NIM1K, NSF, NUCB2, ODAD4, OXSR1, PAM, PARP8, PATL1, PDIA3, PDIA4, PDIA5, PDK1, PER3, PFKFB3, PFKFB4,
PFKP, PGAM1, PGK1, PHF21A, PKM, PLEKHA8, PLOD1, PLOD2, POFUT4, POM121C, PPIB, PPP2R5B, PREB, PREP, PRKAA2, PTH1R, RAB11FIP5, RAB30, RAB39B, RABGAP1, RAPGEF4, RLF, RNF111, RNF113A, RSBN1,
RUNDC3B, SAMTOR, SAP30, SEC23B, SEC63, SEL1L, SERGEF, SERTAD2, SFMBT2, SIAH2, SLC1A4, SLC25A36, SLC35B1, SLC6A9, SLC7A1, SLC7A11, SLC7A5, SLC8A3, SMAP1, SMAP2, SMYD2, SPCS2, SPRY1, SPRYD7, SSBP3,
SSR3, ST7, STC1, STC2, SYNJ1, SYVN1, TARS1, TAX1BP1, TBC1D20, TCAF2, TCP11L2, TENT4A, TET1, TET3, TFRC, THAP8, TMCC1, TMEM145, TNFAIP3, TNIK, TNIP1, TNKS, TRIB2, TRIM2, TRIM9,
TSHZ3, TSPYL2, UBE2O, UBR3, UGCG, VAPB, VDAC1, VEGFA, VKORC1, VLDLR, WASF1, WDR25, WFS1, WNK3, WRNIP1, XPNPEP1, ZBTB21, ZKSCAN2, ZNF215, ZNF292, ZNF395, ZNF470, ZNF654, ZNF790, ZSWIM5

Down-regulated or lower (250):
TYRO3, NDUFC2, ZBED1, PRC1, CENPA, ZC3HAV1, MMS22L, STRADA, DLGAP5, H1-5, INCENP, B2M, PRORP, NCAPH, PIF1, VSTM2L, IFI44L, ZNF83, EMP2, LYPD6, H3C2, ANLN, ASPM, AURKA, SAXO6,
H2AC7, PCNA, LUM, SHROOM3, RUMY2, SUMO3, BUB1, PLAT, PHF19, KNTC1, MMP14, LIMD2, ORC1, CENPN, BUB1B, NME4, STON1, RNASEK, TNS3, TFDP2, F2R, ZBTB7A, H2BC17, H2AC13, H2AC4,
MCM7, AURKB, PLK4, CYFIP1, SELENBP1, H3C12, CRISPLD1, EOMES, RNASEH2A, RASGRP1, SFPQ, FGFBP3, RBM24, KIFC1, ST18, SPAG9, EME2, RP11-1264N5.1, H3C8, MT-ATP6, CDC20, ECT2, FANCI, H2BC18, MFNG,
GSTP1, HTRA1, EFHD2, VEPH1, GULP1, MCM2, MYBL2, H4C9, MSN, ARHGAP11A, UBE2Q2P1, LITAF, H3C13, H1-2, PDE9A, KIF13A, LFNG, H2AC17, KANK2, MCM4, CDC42EP4, PLK1, GPX4, TRIL, JPH1,
RTN4RL1, SVIL, KLHL14, PBK, STK17B, CDH24, TRIM24, CENPE, H2BC12L, UNG, HEY1, RCN2, H2AC16, TAGLN2, MIMS2, H2BC10, MT-ND3, H2BC11, CENPF, UBE2C, PIMREG, NES, TRMT9B, LTBP4, CPNE2,
H2BC4, NDST3, NDE1, AMBN, HELLS, RABL6, CYYR1, DDAH2, HAUS1, H2BC13, LRTM2, SCP2, MIS18BP1, PHLDA1, NDC80, DNMBP, SCARA3, CDCA8, CLSPN, MCM5, CCNA2, TFAP2C, SFRP1, TRIM59, COL9A1,
GNG12, KIF18B, TMEM98, ARHGEF26, FAM111A, CDK1, KIF23, EIF3G, MT-ATP8, RP1-34B20.21, MPST, HMGA1, AASS, GLUL, HNRNPAB, LPCAT1, H2AC12, CKS2, SKP2, PSME1, PNMA3, METRN, CEP55, PON2, ACSS1,
PACSIN3, TPX2, TROAP, KIF20A, HDGF, CHEK1, APCDD1, MCM3, PDGFRB, RANBP1, SLC25A3, GNAI2, NEUROG2, MYH9, H2BC9, KIF2C, BBLN, DDIAS, CENPH, NDUFV1, STOX1, FLOT2, RCC2, PI15, ZNF219,
RHOC, LIPA, IFI44, CAND2, IGFBPL1, H2BC12, HMGA2, RCBTB1, LIX1, FAM89B, TBC1D1, PTTG1, H1-10, MT-CO3, SCRN2, POLD1, KLHL25, AIF1L, ARSB, TOP2A, ACYP1, MDFIC, HES6, CTBP1, UHRF1,
CCNB1, CPAP, E2F1, ABCC4, AKT1, MINDY1, ID4, LGALS3BP, GASK1B, PGGHG, CKS1B, MAZ, WDHD1, POLA2, NIPSNAP1, MT-CO1, SNCAIP, MAD2L1, HES5, CHST6, KIF22, IQGAP2, RASA4B, NDUFB10, ELOVL5
